# DNALI1

Organism: Homo sapiens
Source: CM4AI KOLF21J CRISPRi Gene Perturbation Atlas, Harmonizome

Up-regulated genes (247):
IFIT1B TLR8 LNPEP SUZ12 BAHCC1 SPHKAP LDHAL6B LSAMP TMEM139 PITPNM2 ENTPD2 PTPRH AKR7A3 KLK5 ISLR2 PGAM1 SLCO1C1 COMMD1 CXXC1 WDR7 TRIM31 OXER1 AIDA CLEC18A MEOX2
CFAP99 TRIM72 TBC1D9 MUC16 RASIP1 H3C12 UCP3 APOH GJC2 ST18 UNC45B CD27 ERICH4 SCIMP RBP4 OAZ3 EPCIP CD300LF ALPK2 ZNF471 OR52H1 THTPA PTGS2 CPLX1 ELF3
FOXJ1 ANKRD2 C1orf202 ASB10 DRP2 SPACA3 SBK3 DEPP1 ELP3 CDHR5 MAP1LC3C HIPK1 FKBP2 LRRC32 NRN1 TMEM237 CRHBP RANBP3L RGS13 PRSS50 IFNGR1 PALMD TMEM74B MRPL39 PRICKLE4
SIRPB2 ZNF266 UNC93A OR2B6 TMEM132E CCT2 GABRR1 FBXO44 ZNF134 INTS3 C1orf146 RGCC SUN3 OOSP1 SMCO1 CSPG4 SMIM22 ELP5 HILPDA IQCN GPR101 TNFSF8 MYZAP CYP3A43 PON1
ARHGAP15 MYBPHL DUSP10 PANX2 HHLA2 NR2C1 SQOR AMBP RASGRF1 COA8 SASH3 F2 SPATA46 C1QL4 LRRC3 TTC21A SERINC4 TRPC3 C11orf87 SOWAHB DNAJC24 SVEP1 RHOF VPS26A ERICH6
MAMLD1 GSDMA KCNS2 DAZL ANO3 SPNS2 LYPLA1 SPACDR LGALS9 RTN4RL1 SLITRK1 SOST MARCOL SDCCAG8 CXorf65 KIF11 GHRHR SERPINF2 ART1 FNDC9 HAPLN2 TAT PRKN SEMA3F RPS29
ALAS2 FBLN7 BTNL9 ITGB3BP RSPO1 SLC37A4 SSTR5 EMILIN2 PAX6 CALHM2 PDC KRT17 PBRM1 C1orf210 TWIST1 CXCL14 AVP ST6GALNAC2 CRYGN ADCY4 SFSWAP ITPRID1 JMJD7 CACNG1 PHOX2A
OR2A42 CLN3 LRFN5 MRPL53 ANGPTL7 ZPLD1 CYP27B1 GOLGA8R CNFN ATP6V1G2 CNGA4 ATP5F1B TECRL DDX39A CLEC19A TSHZ1 TEX12 TSLIG2 PARL ARSI FLT3 LRRC24 GBX2 MORC4 HACD3
OR9H1 CNTN6 PSG9 SLC22A11 HIGD2B BEST3 MRLN NDRG1 MIA TGM5 NPIPB9 PTPN20 LRRC72 CAMK2B MTOR METTL16 GMNC HSPB6 CRB1 SMCO3 TEX53 RNF187 FBXO15 FRK SLC5A9
XAF1 IL40 SEL1L2 TEX11 IL2RB DPPA3 C1QTNF2 SPMIP10 SPNS3 NFS1 FAM237B TP63 TMEM106B RUFY4 RNF41 PNMA6F CYP26A1 EID1 PCDHA6 ERLN SPSB1 UGT2B4
